# CPC011 VCAP 6H-losartan-10.0

Organism: Homo sapiens
Source: Enrichr library LINCS L1000 Chem Pert
Set type: genes differentially expressed after treatment with a drug or compound
Resource: https://clue.io/

Up-regulated or higher (15):
- ANKRA2 (ankyrin repeat family A member 2)
- APBA1 (amyloid beta precursor protein binding family A member 1)
- APMAP (adipocyte plasma membrane associated protein)
- BRD3OS (BRD3 opposite strand)
- CDC14B (cell division cycle 14B)
- COCH (cochlin)
- EHD2 (EH domain containing 2)
- ENPP1 (ectonucleotide pyrophosphatase/phosphodiesterase 1)
- EPS15 (epidermal growth factor receptor pathway substrate 15)
- HSPG2 (heparan sulfate proteoglycan 2)
- IFT81 (intraflagellar transport 81)
- IL16 (interleukin 16)
- ITGA2B (integrin subunit alpha 2b)
- LSM14A (LSM14A mRNA processing body assembly factor)
- SMC3 (structural maintenance of chromosomes 3)

Down-regulated or lower (9):
DDX17, HSPA1A, CCL5, GTF2E2, GNL3L, EHMT1, ATP6V0C, CIB2, ABCC3
